# AE-56-SL06_1uM

Organism: Homo sapiens
Source: Harmonizome dataset NIBR DRUG-seq U2OS MoA Box Gene Expression Profiles
Set type: drug perturbation
Association: gene-drug perturbation associations by differential expression of gene following drug perturbation
Measurement: gene expression by RNA-seq

Dose=1uM, 4,5-Dibromo-2-(m-tolyl)pyridazin-3(2H)-one, SOD1 gene inhibitor targeting SOD1 (Novartis, 24997402)

Increased expression (6):
FTL CAMK1G BLVRB PRAF2 HSPB1 AP2S1

Decreased expression (1):
KRT10

Link: https://pubchem.ncbi.nlm.nih.gov/compound/24997402
